BRD-K30849099_-666_PC3_6.0_h_10.0_um
Homo sapiens, Harmonizome dataset LINCS L1000 CMAP Signatures of Differentially Expressed Genes for Small Molecules

Set type: small molecule perturbation
Association: gene-small molecule associations by differential expression of gene following small molecule perturbation
Measurement: gene expression by L1000 assay

Increased expression (27):
COMP, CAMP, COL10A1, TCEAL2, WT1, SPON1, ORM1, HP, GPX1, VTCN1, PPP2R5E, MT1F, APBB2, SST, SULF1, HSPA1A, GAS6, S100A9, PDXK, 1060P11.3, ASS1, SUSD4, COL8A2, S100A12, IL17RB,
ALB, CHI3L1

Decreased expression (35):
ADRB2 ALDH1A3 APOD AQP3 CBLB CD81 CD99 CEACAM5 CEACAM6 CST1 CTSC CTSH DLC1 EGFR ENPP2 EPB41L2 GDF15 IARS2 LIMS1 NFIB NR2F2 PDGFA PLPP1 PSPH PTGS2
RAD23B SEPTIN9 SFRP1 SLC12A2 SMPDL3A TCIM TFPI TGFBI TGFBR2 TM4SF1
